# BB-85-NU70_0.01uM

Organism: Homo sapiens
Source: Harmonizome dataset NIBR DRUG-seq U2OS MoA Box Gene Expression Profiles
Set type: drug perturbation
Association: gene-drug perturbation associations by differential expression of gene following drug perturbation
Measurement: gene expression by RNA-seq

Dose=0.01uM, Sotrastaurin, Protein Kinase PKC beta Inhibitors;Protein Kinase PKC alpha Inhibitors;Protein Kinase PKC epsilon Inhibitors;Protein Kinase PKC delta Inhibitors;Protein Kinase PKC theta Inhibitors targeting PRKCA, PRKCB, PRKCD, PRKCE, PRKCQ (Novartis, 10296883)

Increased expression (42):
LGALS1, UBC, UXT, RPL18A, RPS5, RPS14, TMEM258, PRDX5, NDUFB11, PSMA7, S100A6, MRPL41, UPP1, C19orf33, TMEM219, NME1-NME2, LAGE3, RPL8, NENF, NDUFA13, RPS9, CENPX, NDUFS7, RPS3, RPL30,
RPL35, RPL36, NDUFA11, RPL37A, NDUFS6, RPL10A, PITX1, FTL, ZNRD2, RNASEH2C, GADD45GIP1, MZT2B, PSMC3, SSNA1, RNF181, SNU13, UBB

Decreased expression (1):
MRPL3

Link: https://pubchem.ncbi.nlm.nih.gov/compound/10296883
